# BRD-A10523515_GSK-429286A_A549_24_h_10_um

Organism: Homo sapiens
Source: Harmonizome dataset LINCS L1000 CMAP Signatures of Differentially Expressed Genes for Small Molecules
Set type: small molecule perturbation
Association: gene-small molecule associations by differential expression of gene following small molecule perturbation
Measurement: gene expression by L1000 assay

Increased expression (10):
- CDS1 (CDP-diacylglycerol synthase 1)
- FXYD3 (FXYD domain containing ion transport regulator 3)
- HSPB8 (heat shock protein family B (small) member 8)
- MAFF (MAF bZIP transcription factor F)
- MEF2C (myocyte enhancer factor 2C)
- PDE8B (phosphodiesterase 8B)
- RAP1GAP (RAP1 GTPase activating protein)
- SERPINA3 (serpin family A member 3)
- SERPINF1 (serpin family F member 1)
- SLC1A1 (solute carrier family 1 member 1)

Decreased expression (5):
1060P11.3, CD24, MAGEA3, MAGEA6, TPM1
